Set: CPC013 HEPG2 6H-BRD-U37049823-10.0
Species: Homo sapiens
Database: Enrichr library LINCS L1000 Chem Pert
Set type: genes differentially expressed after treatment with a drug or compound
Resource: https://clue.io/

Up-regulated or higher (42):
NPAS1 SPPL2B LOC100508797 TCP10L3 AMDHD2 PUF60 ARSD GNL3L ANO1 LAP3 ADH5 CAPZA2 CASKIN2 TP53BP1 RAD50 C11orf71 KIF5B ANO2 FBXL12 KCNK7 VCAM1 HAVCR1 SRGN DTNA SQLE
CCND2 HSPA13 CCNC MRPL24 HSPG2 PDE4DIP FN1 SGF29 DPT CCDC59 CBLL1 CEP104 GAL MVB12B TCP10L CYTH2 PRCP

Down-regulated or lower (69):
ALG12, GFAP, ADAR, CA4, COL4A3, DHRS2, CGREF1, HFE, DENR, HBB, CCL18, CDK5RAP3, RAB21, EVA1B, COLGALT2, NPRL3, CRYBB1, CCDC144A, DRP2, CHEK1, CARMIL1, APOL5, XK, CENPC, TGFB1,
CHMP6, C2, SMC4, ATXN3, ALDH7A1, CEP85, ARHGAP33, CACNB1, MRGBP, PIK3C2B, CCNB1, CRIM1, LAMP5, CALR, BUB1, ERAL1, GM2A, NRG1, STX4, SLC5A6, TRIM2, BZW1, ALPK3, CCL5, KIR3DX1,
HDAC6, ACVR1, ERN1, LINC01565, TMEM109, BMP15, CAND1, EML3, EHMT1, CHN2, DAAM2, APPBP2, COPZ2, CAPN10, CD55, ZDHHC6, ATF5, PLS1, DR1
